LJP008 HEPG2 24H-rocilinostat-10
Homo sapiens, Enrichr library LINCS L1000 Chem Pert

Set type: genes differentially expressed after treatment with a drug or compound
Resource: https://clue.io/

Up-regulated or higher (133):
- CITED2 (Cbp/p300 interacting transactivator with ED-rich tail 2)
- MLF1 (myeloid leukemia factor 1)
- FABP4 (fatty acid binding protein 4)
- ENPP4 (ectonucleotide pyrophosphatase/phosphodiesterase 4)
- PTPRE (protein tyrosine phosphatase receptor type E)
- JUNB (JunB proto-oncogene, AP-1 transcription factor subunit)
- CXCL5 (C-X-C motif chemokine ligand 5)
- LIPA (lipase A, lysosomal acid type)
- PFKM (phosphofructokinase, muscle)
- ALDOC (aldolase, fructose-bisphosphate C)
- MGST3 (microsomal glutathione S-transferase 3)
- TMCO1 (transmembrane and coiled-coil domains 1)
- RND1 (Rho family GTPase 1)
- SND1 (staphylococcal nuclease and tudor domain containing 1)
- DCTN3 (dynactin subunit 3)
- PIM1 (Pim-1 proto-oncogene, serine/threonine kinase)
- COL1A1 (collagen type I alpha 1 chain)
- VLDLR (very low density lipoprotein receptor)
- FZD2 (frizzled class receptor 2)
- MMP7 (matrix metallopeptidase 7)
- ATP6V0D1 (ATPase H+ transporting V0 subunit d1)
- NOTCH2 (notch receptor 2)
- RBKS (ribokinase)
- H2BC5 (H2B clustered histone 5)
- H2BC12L (H2B clustered histone 12 like)
- MVP (major vault protein)
- CAP1 (cyclase associated actin cytoskeleton regulatory protein 1)
- HBP1 (HMG-box transcription factor 1)
- TPP1 (tripeptidyl peptidase 1)
- TPD52 (tumor protein D52)
- CALM1 (calmodulin 1)
- H2BC12 (H2B clustered histone 12)
- ABCG1 (ATP binding cassette subfamily G member 1)
- GLA (galactosidase alpha)
- H1-2 (H1.2 linker histone, cluster member)
- MAPT (microtubule associated protein tau)
- RNF167 (ring finger protein 167)
- ATP6V0E1 (ATPase H+ transporting V0 subunit e1)
- CLDN3 (claudin 3)
- PTCH1 (patched 1)
- ITGAM (integrin subunit alpha M)
- LRP10 (LDL receptor related protein 10)
- UCP2 (uncoupling protein 2)
- FUCA1 (alpha-L-fucosidase 1)
- KRT17 (keratin 17)
- TCTA (T cell leukemia translocation altered)
- HMG20B (high mobility group 20B)
- SQSTM1 (sequestosome 1)
- OAT (ornithine aminotransferase)
- RGS10 (regulator of G protein signaling 10)
- GPATCH8 (G-patch domain containing 8)
- STX1A (syntaxin 1A)
- CLTB (clathrin light chain B)
- SERPINA3 (serpin family A member 3)
- ETV5 (ETS variant transcription factor 5)
- SLC1A1 (solute carrier family 1 member 1)
- TPM2 (tropomyosin 2)
- COG5 (component of oligomeric golgi complex 5)
- TNFSF10 (TNF superfamily member 10)
- PPP1CC (protein phosphatase 1 catalytic subunit gamma)
- ASCL1 (achaete-scute family bHLH transcription factor 1)
- EEF1A2 (eukaryotic translation elongation factor 1 alpha 2)
- DHX40 (DEAH-box helicase 40)
- LGMN (legumain)
- HEXIM1 (HEXIM P-TEFb complex subunit 1)
- KRT7 (keratin 7)
- ETV1 (ETS variant transcription factor 1)
- CDC42 (cell division cycle 42)
- GET3 (guided entry of tail-anchored proteins factor 3, ATPase)
- HK1 (hexokinase 1)
- QPCT (glutaminyl-peptide cyclotransferase)
- GSTP1 (glutathione S-transferase pi 1)
- PLA2G15 (phospholipase A2 group XV)
- PROM1 (prominin 1)
- DNAJC12 (DnaJ heat shock protein family (Hsp40) member C12)
- BNIP3L (BCL2 interacting protein 3 like)
- PALLD (palladin, cytoskeletal associated protein)
- IGF1R (insulin like growth factor 1 receptor)
- EFHC1 (EF-hand domain containing 1)
- PRR7 (proline rich 7, synaptic)
- SCGB2A2 (secretoglobin family 2A member 2)
- NEU1 (neuraminidase 1)
- AKAP8L (A-kinase anchoring protein 8 like)
- CD24 (CD24 molecule)
- DUSP6 (dual specificity phosphatase 6)
- PCSK1N (proprotein convertase subtilisin/kexin type 1 inhibitor)
- BAMBI (BMP and activin membrane bound inhibitor)
- CARMIL1 (capping protein regulator and myosin 1 linker 1)
- ATP6V1D (ATPase H+ transporting V1 subunit D)
- SYT1 (synaptotagmin 1)
- FZD7 (frizzled class receptor 7)
- BCL3 (BCL3 transcription coactivator)
- MLXIP (MLX interacting protein)
- GM2A (ganglioside GM2 activator)
- MSX1 (msh homeobox 1)
- GNAI2 (G protein subunit alpha i2)
- SLC39A6 (solute carrier family 39 member 6)
- WDTC1 (WD and tetratricopeptide repeats 1)
- CASP9 (caspase 9)
- YPEL5 (yippee like 5)
- ID2 (inhibitor of DNA binding 2)
- TACSTD2 (tumor associated calcium signal transducer 2)
- SCPEP1 (serine carboxypeptidase 1)
- STOM (stomatin)
- PBXIP1 (PBX homeobox interacting protein 1)
- RPS6KA1 (ribosomal protein S6 kinase A1)
- ARL6IP5 (ARF like GTPase 6 interacting protein 5)
- CDKN1C (cyclin dependent kinase inhibitor 1C)
- JARID2 (jumonji and AT-rich interaction domain containing 2)
- RAB5C (RAB5C, member RAS oncogene family)
- SERPINB5 (serpin family B member 5)
- CHGB (chromogranin B)
- FCGR3B (Fc gamma receptor IIIb)
- PMEPA1 (prostate transmembrane protein, androgen induced 1)
- BTG2 (BTG anti-proliferation factor 2)
- FOXO4 (forkhead box O4)
- EZR (ezrin)
- GRN (granulin precursor)
- ANXA3 (annexin A3)
- H2AC6 (H2A clustered histone 6)
- AHCYL1 (adenosylhomocysteinase like 1)
- IRF8 (interferon regulatory factor 8)
- PIAS3 (protein inhibitor of activated STAT 3)
- ORMDL2 (ORMDL sphingolipid biosynthesis regulator 2)
- NHERF1 (NHERF family PDZ scaffold protein 1)
- TSPAN13 (tetraspanin 13)
- HMOX1 (heme oxygenase 1)
- COTL1 (coactosin like F-actin binding protein 1)
- HLA-E (major histocompatibility complex, class I, E)
- SIX1 (SIX homeobox 1)
- LTA4H (leukotriene A4 hydrolase)
- SKAP2 (src kinase associated phosphoprotein 2)
- AP2B1 (adaptor related protein complex 2 subunit beta 1)

Down-regulated or lower (138):
- ADH1C (alcohol dehydrogenase 1C (class I), gamma polypeptide)
- ADI1 (acireductone dioxygenase 1)
- ADIRF (adipogenesis regulatory factor)
- ADM (adrenomedullin)
- AEBP1 (AE binding protein 1)
- AK4 (adenylate kinase 4)
- AKT1 (AKT serine/threonine kinase 1)
- ALCAM (activated leukocyte cell adhesion molecule)
- ALDH5A1 (aldehyde dehydrogenase 5 family member A1)
- ANPEP (alanyl aminopeptidase, membrane)
- ANXA1 (annexin A1)
- APOB (apolipoprotein B)
- APOBEC3B (apolipoprotein B mRNA editing enzyme catalytic subunit 3B)
- ASGR2 (asialoglycoprotein receptor 2)
- ASPM (assembly factor for spindle microtubules)
- BIRC5 (baculoviral IAP repeat containing 5)
- BUB1 (BUB1 mitotic checkpoint serine/threonine kinase)
- CA9 (carbonic anhydrase 9)
- CASP7 (caspase 7)
- CCNA2 (cyclin A2)
- CCNB2 (cyclin B2)
- CD99 (CD99 molecule (Xg blood group))
- CDC25A (cell division cycle 25A)
- CDK1 (cyclin dependent kinase 1)
- CENPA (centromere protein A)
- CEP55 (centrosomal protein 55)
- CFH (complement factor H)
- CHORDC1 (cysteine and histidine rich domain containing 1)
- CMAHP (cytidine monophospho-N-acetylneuraminic acid hydroxylase, pseudogene)
- COL6A1 (collagen type VI alpha 1 chain)
- COL6A2 (collagen type VI alpha 2 chain)
- CPA3 (carboxypeptidase A3)
- CTSH (cathepsin H)
- CXCL10 (C-X-C motif chemokine ligand 10)
- CYTIP (cytohesin 1 interacting protein)
- DCK (deoxycytidine kinase)
- DKK1 (dickkopf Wnt signaling pathway inhibitor 1)
- DLGAP5 (DLG associated protein 5)
- DLK1 (delta like non-canonical Notch ligand 1)
- DPYSL3 (dihydropyrimidinase like 3)
- ECPAS (Ecm29 proteasome adaptor and scaffold)
- ENPP2 (ectonucleotide pyrophosphatase/phosphodiesterase 2)
- ERBB2 (erb-b2 receptor tyrosine kinase 2)
- ERBB3 (erb-b2 receptor tyrosine kinase 3)
- EREG (epiregulin)
- FCER1A (Fc epsilon receptor Ia)
- FGFR2 (fibroblast growth factor receptor 2)
- FGFR3 (fibroblast growth factor receptor 3)
- FOSL1 (FOS like 1, AP-1 transcription factor subunit)
- FOXM1 (forkhead box M1)
- FST (follistatin)
- FTH1 (ferritin heavy chain 1)
- GBP1 (guanylate binding protein 1)
- GGH (gamma-glutamyl hydrolase)
- GINS2 (GINS complex subunit 2)
- GPNMB (glycoprotein nmb)
- GTSE1 (G2 and S-phase expressed 1)
- GUCY1B1 (guanylate cyclase 1 soluble subunit beta 1)
- HDDC2 (HD domain containing 2)
- HGSNAT (heparan-alpha-glucosaminide N-acetyltransferase)
- HMGA2 (high mobility group AT-hook 2)
- HMGB2 (high mobility group box 2)
- HMGCS1 (3-hydroxy-3-methylglutaryl-CoA synthase 1)
- HOPX (HOP homeobox)
- HSPA8 (heat shock protein family A (Hsp70) member 8)
- HSPD1 (heat shock protein family D (Hsp60) member 1)
- IDO1 (indoleamine 2,3-dioxygenase 1)
- IGFBP2 (insulin like growth factor binding protein 2)
- IGFBP5 (insulin like growth factor binding protein 5)
- IL1R1 (interleukin 1 receptor type 1)
- IRAK1 (interleukin 1 receptor associated kinase 1)
- ITGB5 (integrin subunit beta 5)
- JCHAIN (joining chain of multimeric IgA and IgM)
- KIF11 (kinesin family member 11)
- KIF20A (kinesin family member 20A)
- KIF23 (kinesin family member 23)
- KLK10 (kallikrein related peptidase 10)
- KRT13 (keratin 13)
- LSM5 (LSM5 homolog, U6 small nuclear RNA and mRNA degradation associated)
- LYZ (lysozyme)
- MAD2L1 (mitotic arrest deficient 2 like 1)
- MCM10 (minichromosome maintenance 10 replication initiation factor)
- MKI67 (marker of proliferation Ki-67)
- MSLN (mesothelin)
- MSMB (microseminoprotein beta)
- NAXD (NAD(P)HX dehydratase)
- NDC80 (NDC80 kinetochore complex component)
- NEK3 (NIMA related kinase 3)
- NETO2 (neuropilin and tolloid like 2)
- NID1 (nidogen 1)
- NSD2 (nuclear receptor binding SET domain protein 2)
- PBK (PDZ binding kinase)
- PGM1 (phosphoglucomutase 1)
- PKP1 (plakophilin 1)
- PLEKHJ1 (pleckstrin homology domain containing J1)
- PLK1 (polo like kinase 1)
- POLE2 (DNA polymerase epsilon 2, accessory subunit)
- PPIF (peptidylprolyl isomerase F)
- PPP2R3C (protein phosphatase 2 regulatory subunit B''gamma)
- PTPN3 (protein tyrosine phosphatase non-receptor type 3)
- PXMP2 (peroxisomal membrane protein 2)
- RARRES2 (retinoic acid receptor responder 2)
- RFC3 (replication factor C subunit 3)
- RGCC (regulator of cell cycle)
- RIOX2 (ribosomal oxygenase 2)
- RPIA (ribose 5-phosphate isomerase A)
- RPL10 (ribosomal protein L10)
- RRM2 (ribonucleotide reductase regulatory subunit M2)
- SELENBP1 (selenium binding protein 1)
- SENP6 (SUMO specific peptidase 6)
- SERPINF1 (serpin family F member 1)
- SKP2 (S-phase kinase associated protein 2)
- SLC25A15 (solute carrier family 25 member 15)
- SLC27A2 (solute carrier family 27 member 2)
- SLC5A6 (solute carrier family 5 member 6)
- SORBS2 (sorbin and SH3 domain containing 2)
- SORBS3 (sorbin and SH3 domain containing 3)
- SPC25 (SPC25 component of NDC80 kinetochore complex)
- STK26 (serine/threonine kinase 26)
- STS (steroid sulfatase)
- SYNCRIP (synaptotagmin binding cytoplasmic RNA interacting protein)
- TFDP1 (transcription factor Dp-1)
- THBS2 (thrombospondin 2)
- TLCD3A (TLC domain containing 3A)
- TMPO (thymopoietin)
- TP53 (tumor protein p53)
- TPSAB1 (tryptase alpha/beta 1)
- TPSB2 (tryptase beta 2)
- TPX2 (TPX2 microtubule nucleation factor)
- TRIP13 (thyroid hormone receptor interactor 13)
- TSPAN6 (tetraspanin 6)
- TTR (transthyretin)
- TYMS (thymidylate synthetase)
- UBE2C (ubiquitin conjugating enzyme E2 C)
- VEGFA (vascular endothelial growth factor A)
- ZEB1 (zinc finger E-box binding homeobox 1)
- ZMYND11 (zinc finger MYND-type containing 11)
- ZWINT (ZW10 interacting kinetochore protein)
